Organism: Homo sapiens
Source: Enrichr library LINCS L1000 Chem Pert Consensus Sigs
Set type: genes differentially expressed after treatment with a drug or compound
Resource: https://maayanlab.cloud/sigcom-lincs/#/Download

Up-regulated or higher (246):
IL27RA, ZCCHC14, NTRK2, SVIL, RASSF4, CSGALNACT1, AHCYL1, ITPR3, ZCCHC24, DBI, MKNK2, SLC39A8, ZNF672, FBP1, CEACAM6, MIEF1, TGOLN2, SH3BP4, CHD9, RCN1, IRS2, PGD, TLR2, AUTS2, PAFAH1B1,
PBX3, RND3, PRRC2B, ATP9A, CPD, PIP, GNAI1, MAOA, CHN1, DDAH1, ZFP36L1, MYO10, VCL, ZBTB16, TNFAIP2, TRIB2, CST3, ACSL1, MET, ATP1A1, CRTC3, SLCO1B3, FASN, MLPH, PPM1H,
DENND5A, BCR, GALNT7, SCD, ARNT2, LAP3, PDK4, PATZ1, LEF1, RGCC, EIF2AK1, QDPR, NR2F1, SORBS1, CERK, C1QB, MCCC2, MS4A4A, ARG2, ATP8A1, KLHL2, CPB1, DUSP6, SRD5A1, IRAK3,
CDH5, KDM3A, ARFGAP3, ADCY3, CRYBG1, MCTP1, APOLD1, MSMO1, PCDH9, SPP1, AHR, SNX10, SYT1, SOX9, LGALS1, CST4, SEC14L1, EIF3D, TBC1D16, SLCO4A1, SAMM50, TBL1X, MID1IP1, PIP4K2A, DGKD,
LAMA5, ZBTB18, GRIA2, CDC42EP3, PANK3, LAMP3, SCGB2A2, NBPF10, ELOVL5, PDZD8, MEIS2, HIP1, BASP1, G6PD, CES1, HSPA4, NDRG1, BHLHE40, MRPS2, SORD, RPS6KA2, FBXW2, CST1, PSAT1, SOX13,
PMP22, ARAP2, CYP4B1, ASPH, LYST, IDH1, MAP3K5, DHCR24, HDHD5, MMP12, TPSAB1, KYNU, AKR1B1, LRP4, TPBG, NACC2, SEC16A, PEA15, PLXNB2, MMP7, SMARCA2, BST2, GATAD2A, ROBO1, ALDH3A2,
CD40, ASAP1, CYBRD1, IFI44L, SEMA3C, AZGP1, ADAR, GTPBP1, MGLL, ADIPOR2, ALOX5AP, ALCAM, KIF14, PSIP1, RPRD2, TIAM1, MTMR3, WWTR1, SNAP25, NR4A2, OLFM1, PDZD2, UBR4, GOLM1, TPSB2,
ANXA3, CAV1, PBX1, LAMP1, TIE1, HLA-DMB, AGR2, ABCC1, LAMP2, PRAME, RERE, JAK1, SLC5A6, TGFA, FADS1, ARL4A, ADCY1, GNA11, PFAS, FBLN1, ESYT1, APOD, DLG5, TGM2, TPM4,
PLAGL2, TCIM, CPA3, ATP2A2, ACACA, MPRIP, MAML1, TGFBR2, PDGFC, DACH1, PIEZO1, PFKFB3, PDLIM4, NEFH, JARID2, SCGB1D2, FZD2, DESI2, GDF15, SERPINI1, NOTCH2, ADO, RIN2, SLC39A6, LRIG1,
PDE4A, SLC7A1, TTC19, HLA-DPA1, TOB2, HDAC4, ZNF395, NAV2, MEIS1, C4BPA, YTHDF1, POGK, IGF2BP3, GALNT12, DUSP4, VAT1, NBL1, ZEB1, PRKCA, MAN2A1, VWF

Down-regulated or lower (243):
COPS4 SCRG1 NAP1L2 TAF9 AMIGO2 COL6A2 ATP6V0D1 PSMA6 CRYAB CLDN7 TMEM70 DLD TCEAL9 QRSL1 AOC1 KLF6 ATP5F1C LSM1 PMPCB ZNF544 GTPBP8 PTS CCNB1 DLK1 ITM2C
THBS1 PTX3 LYZ UQCRH FST EFNB2 ATP5MG RRS1 EPHA3 SNAI2 COPZ2 TXNDC9 BCAS2 MGMT ECM2 PUF60 CNIH1 COL1A1 SRSF5 PFN2 NAT1 CLIC2 DNTT ZNF43 COL3A1
LYRM4 AKR1B10 RWDD1 FLG SPA17 STK17A U2AF1 TMEM242 MRPL39 AK1 HAPLN1 CGRRF1 TXNIP CYBA PECR ZNF226 RPP40 IKZF1 BEX4 ZSCAN18 ACKR3 SERPINB5 ARMCX2 HIGD1A MATN2
TTC1 ZNF329 CLIC5 CIAO3 PDCD4 FBXO11 F2RL1 ELOC MAP3K7CL RFTN1 TNFRSF12A FOXD1 TIMM8B PSMA3 MZB1 GSTO1 TUBB2A TAGLN2 MXRA8 CD79A MBP THBS2 DCUN1D4 CCN2 TMEM176A
PROM1 PPBP CALCA CHCHD7 DOK5 RCAN1 TOGARAM1 UTP11 PLA2G2A RGS4 LSP1 SELENOW ACTR6 LGALS4 ELOVL4 MEOX2 TRAPPC3 NSA2 CLCA1 TMT1A PI3 ACAT1 MRPS33 S100A8 CTSD
ST3GAL4 VDAC3 PSMD10 TMEM50B HSPA1A PSMC6 MUC5B SEM1 CRLF1 TBCA TXNL1 TMEM59 JCHAIN COL6A1 PPP1R13B FCGBP ARMCX1 ZNF277 POU2AF1 PFKL ACAA2 LRRC2 DMAC2L MRPL15 COMMD8
NAP1L3 COX7A1 EIF3I CHMP1B ZNF44 DIPK1A E2F2 CKS2 COQ10B ATP5PB HSD17B2 PSMC2 CDH1 POLE2 EAPP KLK6 LUM SELENOT FOXG1 MYL12B CXCL14 GATA6 MT1F HOPX AKIRIN1
MT1E PDE1A ZG16 PCNA CAP2 MUC4 CD37 ZNF91 CDH6 LACTB2 CA2 TMEM14A ADAMTS5 DSP SFRP4 FKBP3 VRK1 TEX10 PRMT1 GTF3A ASCL1 CLDN3 ATP6V1H FRZB COPS2
ATP6V1D MS4A12 MLF1 HSP90AA1 ZNF415 IER5 FBXO3 SIVA1 PHYH VCAM1 LYN TSPAN1 EPCAM SPON2 UBE2S MUC2 SNX3 CPQ SCG5 PRKCQ ZNF586 CXCL12 THOC7 TMEM176B EN1
SCFD1 SELENOP SPINK5 MOK ARL6IP1 NME5 DYNLL1 TMEM126B NPIPB3 AMDHD2 GNAS SLC38A1 ZNF136 CFAP20 RHOH MFAP5 EIF5A SPON1

Gene set: Lidoflazine
